Set: 6-benzylaminopurine-2351
Species: Homo sapiens
Database: Enrichr library Old CMAP
Set type: genes differentially expressed after treatment with a drug or compound
Resource: http://www.broadinstitute.org/cmap/

Up-regulated or higher (100):
SLC12A4, CCDC57, P2RY1, KIAA0319L, KDM4B, FGF23, COL6A1, KDM7A, EXPH5, REPS2, CREM, AZGP1, SSPN, FBLN1, SV2A, RPS4Y1, CSF1, BBOF1, SMAD3, EFNB3, CEACAM7, NR2C1, RUNDC3B, ARPP21, PCDHGB5,
RGS1, ZNF43, PTAFR, SIGLEC5, IGFBP3, CBLIF, CA1, ATP2A3, PICALM, NDP, GRM7, SLC16A6, DNAH7, DNMBP, EMX1, OAS2, TMC5, RASGRP2, MGLL, PPP2R1B, DKK1, SIGLEC8, PARVA, KIF13B, ATXN2L,
LTB, ZZEF1, CPT1A, SYTL2, THNSL2, MLLT10, GRM4, IL5RA, NOL4, CR1, IDS, LARP7, PIP, SPDEF, MED16, RAB27B, LRRC15, LOC441453, CHRNB1, SLCO1B1, ZNF862, PEX5, ARL3, NCAPH2, SORBS2,
CDC42EP4, TJP3, PRDM1, ZFHX2, ST3GAL6, TBX6, IFT140, SFTPB, TNFRSF13B, PBOV1, CDIP1, PKP2, NGDN, MAPK8IP1, CD70, FOXRED2, PROM1, DHRS3, FGB, NKTR, TIMM8A, PPP1R26, CLDN17, SYCE1L, CSRP2

Down-regulated or lower (100):
MARCHF8, ATAD2B, ATRN, B3GNT2, B4GALT2, BCORL1, BIK, BMAL1, BMAL2, BMI1, C1orf54, CALCOCO1, CD74, CENPB, CEP70, CIAO3, CILK1, CLCN6, CLDN15, CLEC7A, CTPS2, CX3CR1, DGCR11, DUSP5, DYRK3,
EAPP, F3, FADS2, FPGS, FZD2, GBF1, GDI1, GINS4, GNL3LP1, GOLM1, GOLPH3L, GRAMD1B, HAUS6, IL2RG, ITPKB, KCTD15, KLF1, KLHL12, KMT5A, KPTN, LAMP5, LIN37, LOC100288387, LOC285830, LRRK1,
LY6E, MANBA, MAP4K3, MICAL1, MPDU1, MTERF4, NFE2, NMB, NTSR1, NUS1P3, PLEKHM2, PMCH, PPDPF, PPIP5K1, PROSER1, PSKH1, RASA2, RBM41, RTL8C, S1PR4, SARS2, SGTA, SIPA1, SLC12A9, SLC22A4,
SLC38A12, SLC9A1, SMR3A, ST3GAL1, TCTA, TFAP4, TKFC, TMEM127, TRMT2B, TSPAN13, URGCP, USP5, VASP, VNN2, WWC2, XAB2, XKR8, XYLT2, ZBTB44, ZC3H3, ZNF212, ZNF273, ZNF324, ZNF350, ZNF770
